Organism: Homo sapiens
Source: Enrichr library LINCS L1000 Chem Pert
Set type: genes differentially expressed after treatment with a drug or compound
Resource: https://clue.io/

Up-regulated or higher (62):
HBB DEFB1 PDGFRA EIF5A ITGB5 KHSRP TNFAIP8 KCNJ16 CYSLTR2 MEAK7 TNFRSF11B GMNN TBC1D1 MYO1F TFCP2 ALOX5AP ITGA4 IL16 ECEL1 NTRK2 CDK10 EPS8 HSPG2 ENTREP3 FGFR4
TAF6 ARHGAP33 MDN1 NPAS2 TLL2 TANC2 GRIK1 DNAJB2 NPHS1 IL12A HDC SASH3 BAX EDA2R PPP2R5D CLEC7A IMPG1 LOC440434 BIN3-IT1 PMS2P5 ESYT1 FAM234B TALDO1 NOX1 XPNPEP2
IFNW1 ADRA1A CEP57 XK KIAA0509 INVS NPBWR2 INPP5B SGCB ATP6V0E1 CYP2R1 WASHC4

Down-regulated or lower (26):
- ENPP1 (ectonucleotide pyrophosphatase/phosphodiesterase 1)
- PRCP (prolylcarboxypeptidase)
- DUSP3 (dual specificity phosphatase 3)
- GTSE1 (G2 and S-phase expressed 1)
- APOC4 (apolipoprotein C4)
- FOXO3 (forkhead box O3)
- ASGR2 (asialoglycoprotein receptor 2)
- ARHGAP25 (Rho GTPase activating protein 25)
- RBM6 (RNA binding motif protein 6)
- CD33 (CD33 molecule)
- GNB5 (G protein subunit beta 5)
- MYL9 (myosin light chain 9)
- ALDH6A1 (aldehyde dehydrogenase 6 family member A1)
- GAP43 (growth associated protein 43)
- GNL2 (G protein nucleolar 2)
- HERC6 (HECT and RLD domain containing E3 ubiquitin protein ligase family member 6)
- BLK (BLK proto-oncogene, Src family tyrosine kinase)
- CCL5 (C-C motif chemokine ligand 5)
- C11orf71 (chromosome 11 open reading frame 71)
- EHMT1 (euchromatic histone lysine methyltransferase 1)
- ASF1A (anti-silencing function 1A histone chaperone)
- EPS8L1 (EPS8 signaling adaptor L1)
- IL1A (interleukin 1 alpha)
- DENND2D (DENN domain containing 2D)
- CHRNG (cholinergic receptor nicotinic gamma subunit)
- NRIP1 (nuclear receptor interacting protein 1)

Set: CPC015 ASC 24H-paclitaxel-10.0
